Set: LJP006 HCC515 24H-NVP-TAE684-1.11
Species: Homo sapiens
Database: Enrichr library LINCS L1000 Chem Pert
Set type: genes differentially expressed after treatment with a drug or compound
Resource: https://clue.io/

Up-regulated or higher (61):
AHR, ALCAM, ATP9A, BCAM, BIK, C1RL, C3, CD9, CDH1, CDH6, CFB, CHMP6, CITED2, CLEC11A, COBLL1, CXCL5, FOXO4, GBP2, GNAI1, H2AC6, H2BC21, H2BC5, H3C10, IGF2BP3, IGL,
IRF9, JUP, KRT7, LAMP2, LEPROT, MAGED2, MAOA, MAPT, MME, MT1E, MT1F, MUC1, MYO6, NEAT1, NNMT, PDZK1IP1, PLXNB2, PON2, PPL, RBM47, RIOK3, RPS4Y1, SCNN1A, SERPINA1, SLC38A2,
SPINT2, STC1, STC2, TFPI, TJP2, TMT1A, TNFSF10, TSC22D3, TXNIP, VAMP1, YPEL5

Down-regulated or lower (51):
JUN, ARL4C, MCM10, TAGLN, SFN, MCM4, GINS2, IGFBP3, FEN1, HOPX, TMEM158, G0S2, UAP1, PSPH, TIAM1, LPL, MCM6, COL6A2, SPRY2, CDC25A, PLAC8, MCM2, CDK1, H2AZ1, FOSL1,
STK10, EPHB2, RBP1, LGALS1, RFC4, SERTAD2, KIF5C, ALDH1A3, ID1, HPGD, TLCD3A, YME1L1, ABCC5, IER5, CDC6, FXYD5, CCND1, CDC45, F3, NES, COL3A1, SERPINE2, DTL, PDSS1, MICAL2,
ABCG2
